# SALL2

Organism: Homo sapiens
Source: CM4AI KOLF21J CRISPRi Gene Perturbation Atlas, Harmonizome

Up-regulated genes (253):
OTUD1 ADIRF FIGLA MINDY4B ROPN1B LY6G6C ZMYND12 ANKRD44 CD8B ZNF587B ACSL6 C2CD4A CTXN2 TRMT10B INHBA VN1R1 SYTL4 CYP2E1 OR5P3 LY96 CREG1 EREG FPR1 SCGN NHLH1
SHISA3 STYXL2 LDHC LRRC15 ANGPTL3 TMPRSS5 MAGED4 TEX46 TLR8 RALGDS SLC6A7 PTGFR CYP2D6 CST7 CLDN16 HBE1 TRPM1 RIIAD1 FOXA2 MUC19 TRIM29 ARGLU1 RLBP1 BSX GRXCR1
ZNRD2 TUBB8 FGF7 GPN1 CDC14C UBE2E1 CPNE5 KCTD2 PRRX1 TTC13 CEP192 ANKRD33 DNAJB7 PRPH IL2RB CD200 SAXO4 TBC1D20 IL17B ALDH3B1 TGM1 SLC26A6 FETUB WFDC13 NAP1L3
ZNF492 CYP2C19 TMEM238L ABI1 ALG13 MYZAP SLC30A3 DOK1 SLC37A4 PRPF31 RTL5 SLC22A8 SEC23A SLC36A3 MYOT PHACTR3 GXYLT1 GPR83 SEPTIN12 IL33 SMLR1 DIPK2B SAMHD1 PCDHGC3 KCNH4
GPR37L1 LRRC3 NUDT19 COX7A1 AMHR2 GPR85 POTEJ PCBP3 OOSP1 TOMM20L INPPL1 OR52H1 KLK7 ACTL10 IFT52 ARX PTPRQ C5AR1 PCDHB15 PINLYP MAGEB17 MAMLD1 GSTM5 PENK GRK7
IK ADAM18 SPIN2A MYH13 FADS6 PLEK2 LPAR5 CD1D C9 CLEC14A ARL13A NRDE2 GBX2 FAT4 HCN2 REXO5 TAF9B NEMP1 SPAG7 GP5 DZANK1 FAM209A FGR WAS MRPS6
LOC124906892 SV2A KRTAP5-2 RBM48 SLC2A5 ALAS2 SIK3 ZNF467 OCM NPHP4 SYCE3 CGB2 TIMM21 RNF157 CLC FGD2 CIBAR2 TRPC7 R3HDM4 S100B MTMR11 OR3A1 EDN3 TDRD6 CES4A
NDST4 APOL1 KLK11 TMEM235 OR2A5 TGM3 RNF222 GPHA2 ISL1 LRRIQ1 MYH6 SMCO1 ST18 CLCN7 NAT2 HSD17B4 REM2 OR13G1 FAM216B TRIM15 HSD17B13 ANGPTL7 FMR1NB UCP3 TAPBP
DGCR6 HES2 DNAAF1 SLC17A3 RP1 ROPN1 IRX4 C11orf42 KHDC1L CNR2 C1GALT1C1L CBX8 PLA2G5 INSL6 CDKAL1 ADM5 FIBIN CLDN9 MYO18B ARHGAP36 NGB RNF227 TF PRDM7 CFAP61
SBSN NOTCH2NLB PCDHGB3 SPAG4 EPOP C8orf90 SH2D1B DHH TMEM68 HIC1 CDHR4 DEFB109B MMP13 PTGER2 PLAC1 CATIP NAA11 LAT PTGS2 PAX9 LAMP5 PDCD1LG2 SERPINA9 FGF16 MBOAT4
SLC9A2 UBALD2 U2AF1
